diethylcarbamazine-7425
Homo sapiens, Harmonizome dataset CMAP Signatures of Differentially Expressed Genes for Small Molecules

Set type: small molecule perturbation
Association: gene-small molecule associations by differential expression of gene following small molecule perturbation
Measurement: gene expression by microarray

Increased expression (100):
ADAM17, AGGF1, AKR1C2, AKT2, ARIH2, AZI2, BBS10, BBS9, BCKDHB, BCL9, BLZF1, CACNA1H, CDC42EP2, CEP170, CEP72, CLCN7, CLN5, CUL2, CUL4B, DCAF17, DNAJB4, EED, EIF4G3, EIF5B, FECH,
FEZ1, FGD1, FLOT1, FSCN1, FSTL3, GIT2, GOSR2, GRK2, GSTCD, HIPK3, IFT22, INPP4A, KDM5A, KDM6A, LIN7A, LOC399491, LPCAT3, MBNL2, MGAT2, MINPP1, MORC3, MPDZ, MPPED2, MVB12B, N4BP3,
PDK2, PIAS4, PICALM, PITPNM1, PLK4, PLPP3, PMAIP1, PMS2P3, PPIL2, PRDX2, PRKCI, PTPN21, RANBP2, RANBP3, RBFOX2, RBL2, RBM48, RIPOR1, RNF6, RPS2, RPS6KA5, SAT1, SEC63, SETD4, SLC11A2,
SLC25A21, SLC26A2, SLC68A1, SLC7A11, SLC9D1, SMARCA2, SMG1, SOX4, SRSF5, SSX2IP, STAG3, STK17B, TANK, TCP11L1, TESK1, TGFB3, THBD, THNSL1, TNFAIP8, TNFRSF11A, TRAIP, VAMP1, WDR55, WWTR1, ZNF141

Decreased expression (98):
- ADPRM (ADP-ribose/CDP-alcohol diphosphatase, manganese dependent)
- ALPK1 (alpha kinase 1)
- AP4M1 (adaptor related protein complex 4 subunit mu 1)
- ARHGEF26 (Rho guanine nucleotide exchange factor 26)
- ARL15 (ARF like GTPase 15)
- ARMC6 (armadillo repeat containing 6)
- ASCC2 (activating signal cointegrator 1 complex subunit 2)
- ATAD3A (ATPase family AAA domain containing 3A)
- ATP8B2 (ATPase phospholipid transporting 8B2)
- BACE1 (beta-secretase 1)
- BICDL1 (BICD family like cargo adaptor 1)
- BTBD2 (BTB domain containing 2)
- CAPN5 (calpain 5)
- CARD8 (caspase recruitment domain family member 8)
- CCDC85C (coiled-coil domain containing 85C)
- CENPO (centromere protein O)
- CHAC1 (ChaC glutathione specific gamma-glutamylcyclotransferase 1)
- CLUHP3 (CLUH pseudogene 3)
- CSTA (cystatin A)
- DALRD3 (DALR anticodon binding domain containing 3)
- DDIT3 (DNA damage inducible transcript 3)
- DHX35 (DEAH-box helicase 35)
- DMTN (dematin actin binding protein)
- DYNC2I1 (dynein 2 intermediate chain 1)
- DYSF (dysferlin)
- EDAR (ectodysplasin A receptor)
- FAAP100 (FA core complex associated protein 100)
- FAM131A (family with sequence similarity 131 member A)
- FBXL6 (F-box and leucine rich repeat protein 6)
- FRAT1 (FRAT regulator of Wnt signaling pathway 1)
- FURIN (furin, paired basic amino acid cleaving enzyme)
- FUZ (fuzzy planar cell polarity protein)
- FZD4 (frizzled class receptor 4)
- GATA4 (GATA binding protein 4)
- GNL1 (G protein nucleolar 1)
- GPR27 (G protein-coupled receptor 27)
- H2AC8 (H2A clustered histone 8)
- H2BC17 (H2B clustered histone 17)
- H4C11 (H4 clustered histone 11)
- ITGA5 (integrin subunit alpha 5)
- KRT13 (keratin 13)
- LOC100287590
- LOC390998
- LRRC20 (leucine rich repeat containing 20)
- LZTS3 (leucine zipper tumor suppressor family member 3)
- MANBA (mannosidase beta)
- MAP1S (microtubule associated protein 1S)
- MCC (MCC regulator of Wnt signaling pathway)
- MCOLN1 (mucolipin TRP cation channel 1)
- MFSD11 (major facilitator superfamily domain containing 11)
- NDRG4 (NDRG family member 4)
- NINL (ninein like)
- NPFFR1 (neuropeptide FF receptor 1)
- ODF2 (outer dense fiber of sperm tails 2)
- PCBP4 (poly(rC) binding protein 4)
- PIM2 (Pim-2 proto-oncogene, serine/threonine kinase)
- PLCB3 (phospholipase C beta 3)
- PLEKHO2 (pleckstrin homology domain containing O2)
- POLR1HASP (POLR1H antisense, pseudogene)
- PRODH (proline dehydrogenase 1)
- PRRG2 (proline rich and Gla domain 2)
- PRSS16 (serine protease 16)
- PTPN14 (protein tyrosine phosphatase non-receptor type 14)
- R3HCC1L (R3H domain and coiled-coil containing 1 like)
- RAB30 (RAB30, member RAS oncogene family)
- RAD54L2 (RAD54 like 2)
- RECQL4 (RecQ like helicase 4)
- REPS2 (RALBP1 associated Eps domain containing 2)
- RFNG (RFNG O-fucosylpeptide 3-beta-N-acetylglucosaminyltransferase)
- RHPN1-AS1 (RHPN1 antisense RNA 1)
- RIPK1 (receptor interacting serine/threonine kinase 1)
- RNF123 (ring finger protein 123)
- RNF126P1 (ring finger protein 126 pseudogene 1)
- RPS15A (ribosomal protein S15a)
- RPS6KA1 (ribosomal protein S6 kinase A1)
- RPUSD2 (RNA pseudouridine synthase domain containing 2)
- S100A9 (S100 calcium binding protein A9)
- SCN1B (sodium voltage-gated channel beta subunit 1)
- SCUBE2 (signal peptide, CUB domain and EGF like domain containing 2)
- SEMA4D (semaphorin 4D)
- SEZ6L2 (seizure related 6 homolog like 2)
- SNAI2 (snail family transcriptional repressor 2)
- SPATA2L (spermatogenesis associated 2 like)
- SPSB1 (splA/ryanodine receptor domain and SOCS box containing 1)
- TINF2 (TERF1 interacting nuclear factor 2)
- TNFSF13 (TNF superfamily member 13)
- TNK1 (tyrosine kinase non receptor 1)
- TPCN1 (two pore segment channel 1)
- TTLL1 (TTL family tubulin polyglutamylase complex subunit L1)
- USP20 (ubiquitin specific peptidase 20)
- VEGFB (vascular endothelial growth factor B)
- VPS9D1 (VPS9 domain containing 1)
- WDR25 (WD repeat domain 25)
- ZNF219 (zinc finger protein 219)
- ZNF324 (zinc finger protein 324)
- ZNF329 (zinc finger protein 329)
- ZNF767P (zinc finger family member 767, pseudogene)
- ZSCAN26 (zinc finger and SCAN domain containing 26)
